Set: Lenalidomide (hemihydrate)_SW1417
Species: Homo sapiens
Database: Harmonizome dataset Tahoe Therapeutics Tahoe 100M Perturbation Atlas
Description: Lenalidomide (hemihydrate) perturbation in SW1417 cell line (Tahoe Therapeutics)
Set type: drug perturbation
Association: gene-drug perturbation associations by differential expression of gene following drug perturbation
Measurement: gene expression by RNA-seq

Increased expression (100):
RPS6, AGAP1, RPLP1, GOLGA4, PTPRN2, EIF1, ESYT2, HSPD1, BMPR2, TBC1D5, RPS12, RPL37A, WWOX, AVL9, ZBTB20, B4GALT5, JMJD1C, KPNB1, PMEPA1, NKD1, KDM7A, STAT1, RPL35A, ANKRD12, SMYD3,
RAD51B, ARHGEF12, ZNF638, TMEM41B, SDK1, PDIA3, PIAS1, MYO1D, SBF2, MAP3K2, SLK, PGK1, ERO1A, CTNND1, SPTBN1, SYNE2, PHIP, PRELID2, RALGAPA2, TAF15, RPS8, MGAT5, PKM, KMT2C, IMMP2L,
SET, RPS27, RPS20, P4HA1, ZCCHC7, GBE1, TPT1, FHIT, SMURF1, EGLN1, CERS6, ZMYND8, RPS17, ABHD12, ANK3, DNAJC1, NHSL1, PCLO, OSBPL10, ITCH, EXOC6B, ROCK2, ZNRF2, SMC4, DSPP,
GPHN, BTBD9, SRBD1, EXT1, MSI2, RAB6A, PHC3, MINDY2, PKP4, FBXL20, MACC1, ANO10, UACA, IGF2BP2, BCAS3, CUX1, PARD3B, ADAM17, GPATCH8, RAB3GAP1, STAT3, RPS13, SYK, RPLP0, DOCK4

Decreased expression (100):
- PTMA (prothymosin alpha)
- EZR (ezrin)
- KRT8 (keratin 8)
- KRT18 (keratin 18)
- IFRD1 (interferon related developmental regulator 1)
- ANXA2 (annexin A2)
- TMSB10 (thymosin beta 10)
- PPDPF (pancreatic progenitor cell differentiation and proliferation factor)
- RBM39 (RNA binding motif protein 39)
- ABTB2 (ankyrin repeat and BTB domain containing 2)
- GNAS (GNAS complex locus)
- YWHAZ (tyrosine 3-monooxygenase/tryptophan 5-monooxygenase activation protein zeta)
- BZW2 (basic leucine zipper and W2 domains 2)
- HSPA5 (heat shock protein family A (Hsp70) member 5)
- ACTN4 (actinin alpha 4)
- CST3 (cystatin C)
- GLS2 (glutaminase 2)
- EGR1 (early growth response 1)
- KRT20 (keratin 20)
- RAB7A (RAB7A, member RAS oncogene family)
- TSC22D2 (TSC22 domain family member 2)
- PABPC1 (poly(A) binding protein cytoplasmic 1)
- FOSB (FosB proto-oncogene, AP-1 transcription factor subunit)
- HNRNPA2B1 (heterogeneous nuclear ribonucleoprotein A2/B1)
- NDRG1 (N-myc downstream regulated 1)
- ATP1A4 (ATPase Na+/K+ transporting subunit alpha 4)
- HMGA1 (high mobility group AT-hook 1)
- CEMIP2 (cell migration inducing hyaluronidase 2)
- NUCKS1 (nuclear casein kinase and cyclin dependent kinase substrate 1)
- EDN1 (endothelin 1)
- POTEF (POTE ankyrin domain family member F)
- UBC (ubiquitin C)
- FTH1 (ferritin heavy chain 1)
- ABL2 (ABL proto-oncogene 2, non-receptor tyrosine kinase)
- RYBP (RING1 and YY1 binding protein)
- INTS6 (integrator complex subunit 6)
- SDC4 (syndecan 4)
- TRA2A (transformer 2 alpha homolog)
- EIF4G2 (eukaryotic translation initiation factor 4 gamma 2)
- GSTP1 (glutathione S-transferase pi 1)
- TOP1 (DNA topoisomerase I)
- IRS2 (insulin receptor substrate 2)
- DCBLD2 (discoidin, CUB and LCCL domain containing 2)
- CALM2 (calmodulin 2)
- FTL (ferritin light chain)
- ANKHD1 (ankyrin repeat and KH domain containing 1)
- CCNL1 (cyclin L1)
- CCND1 (cyclin D1)
- HNRNPH1 (heterogeneous nuclear ribonucleoprotein H1)
- LMNA (lamin A/C)
- FLNA (filamin A)
- POLR2A (RNA polymerase II subunit A)
- DLG1 (discs large MAGUK scaffold protein 1)
- EIF4A1 (eukaryotic translation initiation factor 4A1)
- BCLAF1 (BCL2 associated transcription factor 1)
- NABP1 (nucleic acid binding protein 1)
- S100A6 (S100 calcium binding protein A6)
- PPARD (peroxisome proliferator activated receptor delta)
- SERPINE2 (serpin family E member 2)
- EPB41L2 (erythrocyte membrane protein band 4.1 like 2)
- DDX3X (DEAD-box helicase 3 X-linked)
- GOLGB1 (golgin B1)
- DDX5 (DEAD-box helicase 5)
- SEMA3B (semaphorin 3B)
- HBP1 (HMG-box transcription factor 1)
- ZNF207 (zinc finger protein 207)
- FOS (Fos proto-oncogene, AP-1 transcription factor subunit)
- CD74 (CD74 molecule)
- RND3 (Rho family GTPase 3)
- UBE2C (ubiquitin conjugating enzyme E2 C)
- VMP1 (vacuole membrane protein 1)
- EWSR1 (EWS RNA binding protein 1)
- RALY (RALY heterogeneous nuclear ribonucleoprotein)
- EMP1 (epithelial membrane protein 1)
- ARL6IP1 (ARL6 interacting reticulophagy regulator 1)
- FNDC3B (fibronectin type III domain containing 3B)
- S100A10 (S100 calcium binding protein A10)
- RAB1A (RAB1A, member RAS oncogene family)
- TBC1D8 (TBC1 domain family member 8)
- HSP90AB1 (heat shock protein 90 alpha family class B member 1)
- TRA2B (transformer 2 beta homolog)
- RUNX1 (RUNX family transcription factor 1)
- SACK1D (scaffolding CK1 anchoring protein D)
- ATP1B1 (ATPase Na+/K+ transporting subunit beta 1)
- CLDN4 (claudin 4)
- FOSL1 (FOS like 1, AP-1 transcription factor subunit)
- FAM107B (family with sequence similarity 107 member B)
- TIPARP (TCDD inducible poly(ADP-ribose) polymerase)
- MXD1 (MAX dimerization protein 1)
- COBL (cordon-bleu WH2 repeat protein)
- RRBP1 (ribosome binding protein 1)
- PLK2 (polo like kinase 2)
- JUP (junction plakoglobin)
- S100A11 (S100 calcium binding protein A11)
- DHX36 (DEAH-box helicase 36)
- H1-0 (H1.0 linker histone)
- LMO7 (LIM domain 7)
- ZNF217 (zinc finger protein 217)
- IFITM1 (interferon induced transmembrane protein 1)
- MYOF (myoferlin)
